# CPC014 SKB 24H-rf 01079-10.0

Organism: Homo sapiens
Source: Enrichr library LINCS L1000 Chem Pert
Set type: genes differentially expressed after treatment with a drug or compound
Resource: https://clue.io/

Up-regulated or higher (34):
ABCB8 AKIRIN2-AS1 APOC4 BABAM2 BBS4 CHIC2 FASTK LPGAT1 POLR1HASP PTPRJ RAB11FIP2 RAB27A RASGRF1 STAMBP ZNF783 ZNF787 ZNF79 ZNF821 ZNF83 ZNF839 ZNF84 ZNF93 ZNHIT1 ZNHIT2 ZNHIT3
ZNHIT6 ZNRF4 ZP2 ZPBP ZRSR2 ZSCAN12 ZSCAN16 ZYX ZZEF1

Down-regulated or lower (30):
PRAMEF11, ARHGAP33, PPP1CA, KBTBD2, GABBR2, CPSF7, AAK1, ARHGAP35, IFNA2, SLC27A3, GRIN1, NR4A3, ATP1A1, EN1, ABCC6, EIF4B, STX1A, TP53BP2, KIR3DL1, NRXN2, DNTTIP2, POLE2, ABI2, KLHL20, DBR1,
AKAP7, DSN1, LDLRAP1, AURKA, POU4F3
